Organism: Homo sapiens
Source: Enrichr library LINCS L1000 Chem Pert
Set type: genes differentially expressed after treatment with a drug or compound
Resource: https://clue.io/

Up-regulated or higher (57):
- AASS (aminoadipate-semialdehyde synthase)
- ABCD3 (ATP binding cassette subfamily D member 3)
- ABCF2 (ATP binding cassette subfamily F member 2)
- ADAMTS7 (ADAM metallopeptidase with thrombospondin type 1 motif 7)
- ADCY1 (adenylate cyclase 1)
- AFM (afamin)
- AK2 (adenylate kinase 2)
- AKR1B1 (aldo-keto reductase family 1 member B)
- ALOX5AP (arachidonate 5-lipoxygenase activating protein)
- AP3S2 (adaptor related protein complex 3 subunit sigma 2)
- ASPN (asporin)
- ASRGL1 (asparaginase and isoaspartyl peptidase 1)
- ATP11A (ATPase phospholipid transporting 11A)
- ATP2B1 (ATPase plasma membrane Ca2+ transporting 1)
- CA4 (carbonic anhydrase 4)
- CACNA1I (calcium voltage-gated channel subunit alpha1 I)
- CAPN10 (calpain 10)
- CARMIL1 (capping protein regulator and myosin 1 linker 1)
- CD6 (CD6 molecule)
- CHD8 (chromodomain helicase DNA binding protein 8)
- CHRM3 (cholinergic receptor muscarinic 3)
- COL1A1 (collagen type I alpha 1 chain)
- COTL1 (coactosin like F-actin binding protein 1)
- DCTD (dCMP deaminase)
- DDR2 (discoidin domain receptor tyrosine kinase 2)
- DICER1 (dicer 1, ribonuclease III)
- DKK3 (dickkopf Wnt signaling pathway inhibitor 3)
- DLEC1 (DLEC1 cilia and flagella associated protein)
- EN1 (engrailed homeobox 1)
- FAM149B1 (family with sequence similarity 149 member B1)
- FRYL (FRY like transcription coactivator)
- GLP2R (glucagon like peptide 2 receptor)
- GPR137 (G protein-coupled receptor 137)
- HDAC6 (histone deacetylase 6)
- HIGD1B (HIG1 hypoxia inducible domain family member 1B)
- HIGD2A (HIG1 hypoxia inducible domain family member 2A)
- HNRNPAB (heterogeneous nuclear ribonucleoprotein A/B)
- HTR5A (5-hydroxytryptamine receptor 5A)
- IGHM (immunoglobulin heavy constant mu)
- JPT2 (Jupiter microtubule associated homolog 2)
- KIF5C (kinesin family member 5C)
- LAP3 (leucine aminopeptidase 3)
- MPZL1 (myelin protein zero like 1)
- MTCL1 (microtubule crosslinking factor 1)
- NALF1 (NALCN channel auxiliary factor 1)
- NPHP4 (nephrocystin 4)
- OGT (O-linked N-acetylglucosamine (GlcNAc) transferase)
- PARP2 (poly(ADP-ribose) polymerase 2)
- REEP5 (receptor accessory protein 5)
- SH3BP5 (SH3 domain binding protein 5)
- SLC27A3 (solute carrier family 27 member 3)
- SLC5A6 (solute carrier family 5 member 6)
- SMNDC1 (survival motor neuron domain containing 1)
- TBC1D1 (TBC1 domain family member 1)
- TCERG1 (transcription elongation regulator 1)
- TM4SF1 (transmembrane 4 L six family member 1)
- UTP14A (UTP14A small subunit processome component)

Down-regulated or lower (33):
PSMC6, PLP1, ABHD2, DPY19L2P2, MELK, HHEX, SLC38A6, KNOP1, QTMAN, BRAP, NFX1, RFX1, RFPL2, PVRIG, GATA3, LILRB3, C6orf62, ZNF821, CHST3, IGL, CCL22, CCND3, EGFR, COL8A1, AGGF1,
DCAF16, DSG2, PLS3, PSMD2, DOCK6, CREBL2, DHRS2, DNPH1

Set: CPC006 HEPG2 6H-BRD-K08316444-0.63
